Organism: Homo sapiens
Source: Harmonizome dataset CMAP Signatures of Differentially Expressed Genes for Small Molecules
Set type: small molecule perturbation
Association: gene-small molecule associations by differential expression of gene following small molecule perturbation
Measurement: gene expression by microarray

Increased expression (99):
MSMO1 JUN SBNO2 CYRIB ATF3 RUNX1 TNFRSF10B LPIN1 STX2 DIDO1 HSD17B7 GLB1L2 SMCO4 SEC63 ZNF133 RNF126 ARRB1 RNF31 LSS CDC14B CNPPD1 KCNG1 TRIM62 BLTP3B POT1
TELO2 SKIL EIF5A2 RAB28 IL4R ABTB2 FYN CHST11 ANKZF1 UTY PMAIP1 CEP76 MPZL1 DNAJB9 KLF6 HADHA SLC7A11 FLJ42627 ZNF174 ACTR8 SP100 FADS1 FADS3 CHST10 CLN3
MT1F SLC29A2 TUBA3C IFRD1 IRF5 CD24 HTATIP2 PELO EML3 INSIG1 PLD3 MPPE1 HMGCR MZF1 KDM4A TSKU NDRG4 SLC17A5 ABCC4 HMOX1 ARMCX1 LMAN1 PUS7L ZMYM2 GALK2
ABAT HLA-F RAD54L2 TBC1D31 BCL2L1 GADD45B AKR1C3 RALGDS MACO1 NUMB USP34 TNFAIP1 DNAJC3 RUFY3 SLC1A4 ST7 DNAJB2 MANF NFYA CRYL1 ASPH RAPGEF2 CSNK1E VAMP4

Decreased expression (99):
- DDX31 (DEAD-box helicase 31)
- TIMM10B (translocase of inner mitochondrial membrane 10B)
- NIP7 (nucleolar pre-rRNA processing protein NIP7)
- MRPL2 (mitochondrial ribosomal protein L2)
- SCPEP1 (serine carboxypeptidase 1)
- FPGS (folylpolyglutamate synthase)
- TRAPPC2 (trafficking protein particle complex subunit 2)
- NUP62CL (nucleoporin 62 C-terminal like)
- PSTPIP2 (proline-serine-threonine phosphatase interacting protein 2)
- GRB14 (growth factor receptor bound protein 14)
- DNAJC24 (DnaJ heat shock protein family (Hsp40) member C24)
- PLEKHM2 (pleckstrin homology and RUN domain containing M2)
- NEIL3 (nei like DNA glycosylase 3)
- NUBPL (NUBP iron-sulfur cluster assembly factor, mitochondrial)
- USP6 (ubiquitin specific peptidase 6)
- AP4M1 (adaptor related protein complex 4 subunit mu 1)
- EPN3 (epsin 3)
- MIS18BP1 (MIS18 binding protein 1)
- RPS6KA1 (ribosomal protein S6 kinase A1)
- BIK (BCL2 interacting killer)
- LGR4 (leucine rich repeat containing G protein-coupled receptor 4)
- ARID4A (AT-rich interaction domain 4A)
- PARG (poly(ADP-ribose) glycohydrolase)
- TPRA1 (transmembrane protein adipocyte associated 1)
- SPATA7 (spermatogenesis associated 7)
- BCAR3 (BCAR3 adaptor protein, NSP family member)
- PRR7 (proline rich 7, synaptic)
- GUSBP3 (GUSB pseudogene 3)
- MEIS3P1 (Meis homeobox 3 pseudogene 1)
- AGO1 (argonaute RISC component 1)
- UEVLD (UEV and lactate/malate dehyrogenase domains)
- ZNF408 (zinc finger protein 408)
- NALF2 (NALCN channel auxiliary factor 2)
- UAP1L1 (UDP-N-acetylglucosamine pyrophosphorylase 1 like 1)
- STK25 (serine/threonine kinase 25)
- PDZRN3 (PDZ domain containing ring finger 3)
- KLC2 (kinesin light chain 2)
- DHTKD1 (dehydrogenase E1 and transketolase domain containing 1)
- DEAF1 (DEAF1 transcription factor)
- C1orf216 (chromosome 1 open reading frame 216)
- APPL1 (adaptor protein, phosphotyrosine interacting with PH domain and leucine zipper 1)
- E2F8 (E2F transcription factor 8)
- MINDY3 (MINDY lysine 48 deubiquitinase 3)
- NACA4P (NACA family member 4, pseudogene)
- PCNX4 (pecanex 4)
- PCYT2 (phosphate cytidylyltransferase 2, ethanolamine)
- SCML2 (Scm polycomb group protein like 2)
- CEP72 (centrosomal protein 72)
- ZNF254 (zinc finger protein 254)
- MNT (MAX network transcriptional repressor)
- MPI (mannose phosphate isomerase)
- NOTCH1 (notch receptor 1)
- LRIG2 (leucine rich repeats and immunoglobulin like domains 2)
- PGCKA1 (PDCD10 and GCKIII kinases associated 1)
- TAF15 (TATA-box binding protein associated factor 15)
- WDR47 (WD repeat domain 47)
- RNF167 (ring finger protein 167)
- AP3M2 (adaptor related protein complex 3 subunit mu 2)
- DBR1 (debranching RNA lariats 1)
- IREB2 (iron responsive element binding protein 2)
- ARRB2 (arrestin beta 2)
- JADE3 (jade family PHD finger 3)
- AXIN1 (axin 1)
- PRKCD (protein kinase C delta)
- PBLD (phenazine biosynthesis like protein domain containing)
- B4GALT4 (beta-1,4-galactosyltransferase 4)
- ZMAT5 (zinc finger matrin-type 5)
- ACTR3B (actin related protein 3B)
- EMD (emerin)
- MT1H (metallothionein 1H)
- MACROH2A2 (macroH2A.2 histone)
- ZNF212 (zinc finger protein 212)
- CBR4 (carbonyl reductase 4)
- SAV1 (salvador family WW domain containing protein 1)
- SPHK1 (sphingosine kinase 1)
- HAUS3 (HAUS augmin like complex subunit 3)
- KATNBL1 (katanin regulatory subunit B1 like 1)
- REEP4 (receptor accessory protein 4)
- MTCL1 (microtubule crosslinking factor 1)
- TRIM13 (tripartite motif containing 13)
- SHCBP1 (SHC binding and spindle associated 1)
- TRIM32 (tripartite motif containing 32)
- VPS37C (VPS37C subunit of ESCRT-I)
- MFSD12 (major facilitator superfamily domain containing 12)
- RPS6KC1 (ribosomal protein S6 kinase C1)
- SUZ12P1 (SUZ12 pseudogene 1)
- ITPRID2 (ITPR interacting domain containing 2)
- NXN (nucleoredoxin)
- MISP (mitotic spindle positioning)
- GCA (grancalcin)
- TGS1 (trimethylguanosine synthase 1)
- TPST2 (tyrosylprotein sulfotransferase 2)
- RNF25 (ring finger protein 25)
- DHRS11 (dehydrogenase/reductase 11)
- ATP13A2 (ATPase cation transporting 13A2)
- CRCP (CGRP receptor component)
- FBXO46 (F-box protein 46)
- BAP1 (BRCA1 associated deubiquitinase 1)
- AIRIM (AFG2 interacting ribosome maturation factor)

Gene set: nordihydroguaiaretic acid-1061
